Organism: Homo sapiens
Source: Enrichr library Sciplex Drug Perturbation Signatures 2025
Set type: genes differentially expressed after treatment with a drug or compound
Resource: https://jaspar.elixir.no/

Up-regulated or higher (500):
AAK1 ABCA5 ABHD17C ABLIM1 ABTB2 ACER2 ACSL3 ACTG1 ACTN1 ACTN4 ADCY1 ADNP AFAP1 AGAP1 AGPAT3 AHCTF1 AKT1 ALCAM ANKRD11 ANLN ANP32B AP1B1 AP3D1 APOD ARF1
ARFGEF2 ARFGEF3 ARHGAP11B ARHGAP12 ARHGAP26 ARPP19 ASAP2 ASCC3 ASPM ATP2A3 ATP2B4 ATP5F1E ATP5MF ATP9A ATRX ATXN1 ATXN7L3B AURKA BAZ1A BAZ1B BCAS1 BCAS3 BCAS4 BCL2L1 BIRC5
BLTP2 BRD2 BRD3 BRD4 CACNG4 CALM1 CALML5 CAPN8 CAPNS1 CASK CBFA2T3 CCDC59 CCDC85C CCNB1 CCND1 CCNE2 CCNL1 CCNT1 CCNT2 CCT3 CD24 CDC14A CDC25B CDC27 CDPF1
CDYL CELSR2 CENPB CENPE CENPF CEP350 CHD4 CHD6 CHFR CHLSN CHMP2B CHN1 CKS2 CLDN3 CLDN7 COBLL1 COP1 COPE COX7A2 CPT1A CRABP2 CSDE1 CSNK2A2 CSRP1 CTBP2
CTNND2 CUX1 CXXC5 CYB561 CYBA CYP1B1 DCAF7 DCTN2 DDB1 DDR1 DDX24 DDX5 DDX56 DENND2C DGKH DHX9 DIDO1 DLG1 DMXL2 DNAJC2 DNAJC5 DNM2 DNMBP DNPEP DOCK8
DSPP DTD1 DTNA DUSP16 DYNC1H1 DYNLL2 EEF1A2 EEF2 EEIG1 EIF2AK3 EIF4G1 EIF4G2 EIF5 EIF5B ELF3 EMCN EP300 EPB41L1 EPCAM ERBB4 ERC2 ETFA EXOC2 EXOC6B EZH2
EZR FAM120A FBXW11 FBXW5 FBXW7 FKBP4 FLNA FNDC3B FOXA1 FRMD5 FTH1 FUT8 FXYD3 GAB2 GABPB2 GAN GDF15 GFUS GIPC1 GLRX3 GNA12 GNA14 GNAS GNB1 GNPDA1
GOLGA4 GPATCH2 GPD1L GPRC5A GPX4 GRB2 GRINA GSE1 GSK3B GSN H1-10 H2BC5 H2BC8 H3-3B H4C8 HDGFL3 HDLBP HINT1 HIPK2 HMGN1 HMMR HNRNPF HNRNPU HSP90AA1 HSP90AB1
HSPA8 IBTK IER3 IER5L INPP4B IPPK IRF2BPL ITGB4 ITPKC JUP KANSL1 KAT6A KAT6B KDELR2 KDM2A KDM4B KHSRP KIAA1217 KIAA1671 KIF16B KIF2C KIF4A KLF3 KLF6 KMT2A
KMT2E KPNA1 KPNA2 KPNA4 KPNB1 KRT18 KRT80 KTN1 LARP1 LARP4B LGALS3 LLGL2 LOC112694756 LPCAT1 LUC7L3 MACROH2A1 MAD1L1 MAP4K3 MAPK6 MARCKS MAST4 MAVS MBNL1 MDGA2 MDM2
MGLL MKI67 MLEC MLPH MRPL41 MTCL2 MTHFD1L MTREX MXD1 MYH9 MYL12B MYL6 MYO1B MYO1E MYO9B NAA50 NAV1 NCKAP5 NCOA3 NDE1 NDUFA1 NDUFAF6 NDUFB10 NDUFB11 NECAB1
NEDD4L NEDD8 NELFB NHERF1 NOL10 NPAS3 NPTN NRBP1 NT5C2 NUCKS1 NUFIP2 NUSAP1 OSTM1 PABPC1 PACS1 PAK4 PCGF3 PCSK6 PDLIM7 PFKL PFN1 PHACTR2 PHF20L1 PIEZO1 PITPNC1
PKN2 PLCB1 PLK1 PMM2 PPDPF PPFIBP1 PPIF PPM1D PPM1G PPP6R3 PRC1 PREPL PRKAR1B PRKCE PRPF40A PRR11 PRR14L PRRC2C PRSS23 PSD3 PSMA7 PSMB4 PSMB7 PSMD6 PTCD3
PTGES2 PTPN11 PTPN12 PTPN21 PTPRK PTTG1IP QKI QSER1 RAB10 RAB11FIP1 RAB22A RAB27B RABL6 RAD23A RAD23B RALGPS1 RALY RANGAP1 RAPGEF1 RASEF RBM17 RBM3 RBM8A RBMS1 RDX
REV3L RGS17 RHOBTB3 RHOC RIOK3 RNASE12 RNF223 RPL13A RPL15 RPL18A RPL19 RPL23A RPL28 RPL31 RPL32 RPL37A RPL38 RPL4 RPL7A RPL7L1 RPL8 RPLP0 RPS11 RPS14 RPS15
RPS19 RPS21 RPS27 RPS6KA3 RPS6KB1 RPS8 RSL24D1 S100A11 SAPCD2 SCARB1 SCCPDH SDC1 SENP5 SEPTIN9 SERBP1 SERF2 SERINC3 SERINC5 SERPINA3 SET SETD2 SETD5 SETX SF1 SFPQ
SGO2 SH3BGRL3 SH3GLB2 SLC12A2 SLC25A3 SLC35E1 SLC38A1 SLC6A14 SLC7A2 SLC7A5 SMC1A SMIM14 SOX4 SPAG9 SPDEF SPTBN1 SQSTM1 SRSF9 SSR3 ST3GAL1 STARD10 STARD13 STC2 STK39 SYNCRIP
SYTL2 TACSTD2 TANC2 TAOK1 TASOR2 TASP1 TBC1D9 THSD4 TIGAR TIMP1 TIMP2 TJP2 TK1 TKT TLE3 TLK2 TM9SF3 TMEM245 TMOD3 TMSB4X TNFRSF12A TNIK TOB1 TOP1 TPD52L1
TPR TPT1 TPX2 TRAF3 TRIO TSC22D2 TSPAN15 TSTD1 TTC1 TTC3 TUBA1A TUBA1B TUBA1C TUBB TUBB4B UBA52 UBC UBE2G2 UBE2I UBE2N UBE2O UBE3A UBR5 ULK1 USP48
VASP VAV2 VCP VDAC1 VMP1 VOPP1 VPS13B VPS72 WDR33 XBP1 XPOT YARS1 YWHAB YWHAE YY1 ZBTB7A ZC3H3 ZCCHC8 ZFAND3 ZFAND6 ZFR ZMAT3 ZNF217 ZNF592 ZNF609

Down-regulated or lower (498):
ABCB9, ABCC5, ABL1, ACAD10, ACADVL, ADAR, ADCY9, ADGRG6, ADGRV1, AGR2, AHCYL1, AK1, AKAP13, AKAP9, AMFR, AMZ1, ANAPC5, ANK3, ANKRD27, ANKS1B, AOPEP, AP3B1, APBB2, APPBP2, ARB2A,
AREG, ARID2, ARL15, ARMC9, ARSG, ASF1B, ATAD2, ATG14, ATP1A4, ATP1B1, ATP5MJ, ATXN3, ATXN7, ATXN7L1, AVL9, B4GALT1, BACE1, BAZ2A, BAZ2B, BCL2, BICRAL, BIRC6, BMP7, BPTF, BRCA2,
BTBD9, BUD23, CACNA1C, CADM1, CALCOCO2, CAMK1D, CAMKMT, CANX, CASZ1, CAV1, CBFA2T2, CBX5, CCDC6, CCSER1, CDC42SE2, CDC73, CDK13, CDK17, CDK19, CDKAL1, CDV3, CELSR1, CENPK, CERS6, CGGBP1,
CHD8, CLIC4, CMBL, CMSS1, CMTM4, CNKSR3, COL12A1, COX6C, CPLANE1, CRYBG1, CTSD, CYB5B, CYRIB, D2HGDH, DAAM1, DAD1, DAG1, DCDC2, DCTN4, DENND1A, DENND4C, DHRS7B, DHX29, DHX32, DIAPH2,
DKK1, DLG5, DNAAF9, DNAJC13, DNAJC22, DOCK6, DOCK9, DPM1, DPY19L4, DTNBP1, EAPP, EARS2, ECE1, EHBP1, EIF3E, ELOF1, ELP2, EMP2, ENAH, ENOSF1, EPC1, EPRS1, EPS15, ERBIN, ERC1,
ESR1, ESRP1, EVL, EXOC4, EXOC6, FAM234A, FANCA, FAR1, FBXL17, FCHSD2, FGF12, FHIP1A, FHIT, FLNB, FMN1, FNBP1L, FNDC3A, FOXN3, FREM2, FUBP3, G3BP1, GALNT6, GATA3, GATAD2B, GDI2,
GDNF, GFOD1, GFPT1, GFRA1, GIGYF2, GLG1, GLI3, GNGT1, GPC6, GPHN, GREB1, GRHL2, GRID1, GSPT1, H6PD, HACD3, HEATR5B, HEATR6, HECW2, HIBADH, HIF1A, HIP1, HIVEP3, HLA-E, HMGB1,
HNRNPC, HNRNPLL, HOOK2, HSDL2, HSF1, HSP90B1, HYOU1, IARS1, IARS2, IFT88, IGF1R, IGF2R, IGFBP5, IMMP2L, INVS, IQANK1, IQCN, IQGAP1, IRS1, JMJD1C, KDM2B, KDM3B, KHDC4, KLHDC10, KLHDC4,
KLHL22, KMT2C, KYNU, LAMP2, LARGE1, LATS2, LDLRAD4, LMBR1, LNPEP, LNX1, LNX2, LRCH1, LRIF1, LRIG1, LRP10, LRP1B, LTAP1, MACF1, MACROD2, MAGI3, MALRD1, MAML3, MAP3K1, MAP3K20, MAPKAP1,
MARCHF6, MBD5, MECOM, MED12, MED13L, MFSD12, MGMT, MIA2, MIPOL1, MIS18BP1, MLLT3, MMAB, MROH1, MRTFB, MSH2, MUC16, MUSK, MYCBP2, MYO5C, MYO9A, N4BP2L2, NAPEPLD, NARS2, NBEA, NCOA2,
NCOA6, NCOR1, NEBL, NECTIN2, NFATC2, NFATC3, NFIB, NFX1, NHSL1, NMD3, NOP58, NOS1AP, NOTCH2, NPEPPS, NPNT, NRCAM, NRDC, NRG3, NUCB2, NUMB, NUP155, NUP160, NXNL2, ORAI2, OSBPL1A,
OSBPL9, OSGIN2, PARD3, PARD3B, PARD6B, PATJ, PBRM1, PCED1B, PCYOX1, PDCD4, PDIA6, PDS5B, PDXDC1, PDXK, PGAP1, PGR, PHF14, PHYKPL, PIBF1, PICALM, PIGN, PIK3CB, PKP4, PLD3, PLOD2,
PLPP3, PLXDC2, PMEPA1, POGZ, POLE, POLR1D, POLR3C, PPIG, PPIP5K2, PPM1B, PPM1H, PPP4R3A, PRKAG2, PRKAR1A, PRKCA, PRKCH, PRKCSH, PRKD2, PRKDC, PRLR, PRMT1, PSME3IP1, PTPN13, PTPN14, PTPRG,
PUM2, R3HDM1, R3HDM2, RAB7A, RABEP1, RABGAP1, RABGAP1L, RAD51B, RCL1, RDH11, REEP5, RERE, RFWD3, RFX7, RGS6, RHEB, RMND1, RNF115, RNF168, RORA, RPL14, RPL27A, RPL29, RPL37, RPN1,
RPRD1A, RPRD2, RPS15A, RPS17, RPS20, RPS5, RPS7, RREB1, RRP36, RTCB, RTN3, RUFY2, SASH1, SCAF11, SCD, SCUBE2, SEMA3C, SENP6, SETDB1, SFMBT2, SFXN1, SFXN2, SFXN5, SGMS1, SHISA9,
SHROOM2, SHTN1, SIDT1, SIK3, SIPA1L1, SIPA1L3, SIRT1, SKA2, SLC24A3, SLC25A2, SLC25A43, SLC39A6, SLC44A1, SMC5, SMIM44, SMYD3, SNRPD2, SNX14, SOS1, SP100, SPATS2, SPOP, SREBF2, SRPK2, SSBP3,
SSH2, SSR1, ST3GAL3, ST6GALNAC2, STAG2, STAT1, STK38, STRN, STT3B, STX5, STX6, SULF2, SUMF1, SVIL, SYNE2, SYT1, SYT12, SYTL4, TACC1, TAF15, TAMM41, TASOR, TATDN1, TBC1D5, TBL1X,
TCF12, TCF25, TCF7L2, TENM3, TET2, TFDP2, TGFB2, TIAM1, TIMCC, TJP1, TLN1, TLN2, TM7SF3, TMCC1, TMED10, TMED8, TMEM135, TMEM164, TMEM178B, TMEM223, TMPRSS4, TMTC2, TNK2, TNKS, TNPO3,
TOGARAM1, TOM1L1, TOP2B, TOP6BL, TRIM33, TRIM37, TRIM56, TRIQK, TRPC1, TRPM7, TRPS1, TSEN2, TUBD1, UBE4B, UBL3, UGDH, USP11, USP32, USP34, UTP20, UTRN, VPS8, VRK1, VSIG10, VTI1A,
WAPL, WDHD1, WDR45, WDR73, WIPF1, WWOX, WWTR1, XPO6, YLPM1, YY1AP1, ZBTB11, ZC3HAV1, ZER1, ZMYM2, ZMYM4, ZMYM5, ZMYND8, ZNF106, ZNF331, ZNF367, ZNF718, ZNRF1, ZNRF2

Gene set: MCF7 PATUPILONE 10UM 24H
